Organism: Homo sapiens
Source: Enrichr library Table Mining of CRISPR Studies
Set type: hits from tables of published CRISPR screens

Genes (13):
- ZCCHC14 (zinc finger CCHC-type containing 14)
- KLHDC4 (kelch domain containing 4)
- LAP3 (leucine aminopeptidase 3)
- TTC36 (tetratricopeptide repeat domain 36)
- TSNAXIP1 (translin associated factor X interacting protein 1)
- GABPB2 (GA binding protein transcription factor subunit beta 2)
- OR2T1 (olfactory receptor family 2 subfamily T member 1)
- DYNC1LI2 (dynein cytoplasmic 1 light intermediate chain 2)
- TMEM121B (transmembrane protein 121B)
- ZNF316 (zinc finger protein 316)
- RAB43 (RAB43, member RAS oncogene family)
- OR4F15 (olfactory receptor family 4 subfamily F member 15)
- FAM222A (family with sequence similarity 222 member A)

Gene set: Year snvs proband mother comparison, PMC6588942 (Table1)
Study: PMC6588942
